Organism: Homo sapiens
Source: Harmonizome dataset LINCS L1000 CMAP CRISPR Knockout Consensus Signatures
Set type: gene perturbation
Association: gene-gene associations by differential expression of gene A following perturbation of gene B
Measurement: gene expression by L1000 assay

Increased expression (250):
IFI27, TLR4, IFI44L, RNF167, IFIT1, CXCL2, IFI44, GATA6, ENPEP, LYPD1, MARCKS, MX1, TRIM22, ANXA3, BST2, CXCL14, KCTD12, HSPA1A, WT1, S100P, IL6ST, IFI6, DAPK1, FGF13, IFIT3,
DNAJA3, TNFSF10, MSLN, TSPAN8, CXCL1, CFB, CXCL3, SMPDL3A, THBS1, PITX3, MAST4, RNPS1, NR2F2, TACSTD2, PLAT, CFI, F2RL1, MAF, GALNT6, TYMS, ACE2, PTGER4, CDKN1A, SLC3A1, CITED2,
PRKCH, VCAM1, CDH6, PAK1, CA2, TNFRSF10B, MVP, PTPRD, PTHLH, MAGED2, MAFB, RIGI, ZNF91, ISG15, GUCY1A1, QKI, RNASET2, GAB2, FLRT3, DACH1, PLIN2, ERAP2, AOC1, MGAM, OAS2,
SERPINA1, SNHG32, CLIC5, RSAD2, ADAMTS1, STOM, CDH2, OAS3, SMAD6, HERC5, ASPA, SAMD9, SPATS2L, NPY1R, TJP2, DNAJC1, CD93, OAS1, EDN1, BBOX1, XAF1, C5AR1, ALDH8A1, IGF1R, BAMBI,
GLIPR1, PAN2, ADGRG6, LMO2, NHS, SCNN1A, KLF6, LGALS3BP, OASL, IL6R, BMI1, ADGRL2, SLC16A4, GBP1, NPIPB3, RPS26, GASK1B, TCF21, PLCE1, PMEPA1, NID1, HSPB1, HECA, DNAJC12, MYLIP,
IRF7, KLF4, GCH1, FBP1, ITPRID2, TPK1, DEFB1, ST6GALNAC5, SERPINB2, S100A12, EGR1, PLSCR4, SERPINA5, PICALM, HOMER3, VNN1, C7, TDRD7, AHR, PRRG1, ARPP19, FRMD4B, MTMR11, SPART, MGP,
MX2, CCND2, IL36G, GTF2H2B, HMOX1, TFEC, ADAM10, EPCAM, CXCL11, ZYX, SP110, SOX17, ARHGEF3, CASP1, DNAJB4, DCPH1, RIPK2, PLAAT3, ASAP1, NOX4, PNMA2, MAP4K4, BAZ2B, IFIH1, MYO6,
CCNA2, MCL1, CASP10, KLK10, PAWR, HERC6, AMOTL2, CPVL, FOSB, DIAPH2, HSP90AA1, MNDA, VCAN, SLC7A7, TFPI, ARHGAP29, TARP, SLCO4C1, HSPH1, CALB1, FABP1, CXCL10, OLR1, PTPRB, DENND5A,
TIMM17B, NRCAM, IFITM1, GATM, ADCY9, OGDHL, PDGFC, KHDRBS3, DPEP1, RHOBTB1, OSBPL10, TAC1, RAB32, FLRT2, TSPAN12, PPM1D, MS4A4A, ESM1, PIEZO2, HSPA4L, SEMA3B, SCG5, PDZK1IP1, TSPAN3, SOX4,
ATF3, EMX2, TNFAIP3, NAT1, LAPTM4B, FMO1, FZD6, NOTCH2NLA, CXCL8, PMAIP1, HTR2B, RIN2, LAMB1, ZMAT3, MYO1C, TSC22D2, GJA1, AMACR, CDH5, SULT1C2, F2R, DYSF, NEDD9, PCNA, RMND1

Decreased expression (249):
CHI3L1, SERPINF1, SLC5A6, TMEM158, CHAC1, TIMM22, NFATC3, F3, FASN, STEAP3, PAX5, CD40, KRT19, HPGD, FBLN1, MYBPC1, WDR7, OLFM1, MAT2A, TSPO, KRT13, MLPH, PRKAR2B, KRT15, FGA,
CD9, RIMS3, PCOLCE2, FAIM, PCOLCE, POU2AF1, HCRT, APOD, LGALS1, FSD1, ANGPTL2, PDE8B, SHOX2, CLCA4, CBS, XYLT1, GABRP, HLA-DQA1, SIRT3, SDC2, DHRS3, VAMP1, COL1A2, TCL1A, BCL11A,
CALB2, IKBKE, CHN1, PLIN1, MT3, CRYM, SRC, GLUL, ZIC1, VPREB3, EIF5, SERPINB3, SLCO4A1, NIT1, SV2B, ELN, TTR, MT1X, CFD, LUM, TFF3, MAOA, LRRN3, ASPH, CCDC69,
AKR1C2, SRD5A1, VTCN1, IDH1, SAMM50, TFR2, PPP1CB, DCXR, JCHAIN, ITIH2, MT1M, CPA3, GYG2, CEP70, GCHFR, PLA2G2A, CD177, PSMB3, COQ8A, CD79A, COL6A3, EEF1A2, STEAP1, STK39, COL15A1,
RAB25, CTNNB1, SERPINA3, LOXL1, FCER1A, LCK, ZNF395, LMOD1, CIDEC, PCP4, GFAP, PSCA, SCARB1, PDE4A, PID1, RTN1, TMEM14B, RTN2, CSRP3, SIK1, PAFAH1B1, NMU, COL6A2, INA, KRT5,
PFKL, FTH1, TARDBP, TIMP4, CIDEA, SHC1, IDH2, TFAP2A, SOX10, SNRNP40, PFN2, FGB, PPP1R1A, SELENBP1, CHI3L2, SLC17A7, GSE1, ADARB1, PPL, PLPP3, A2M, GBE1, TTLL12, ID1, MBOAT7,
ADIPOQ, BTBD2, EXPH5, HMBS, TPSAB1, AHSG, PMP22, POLR2L, SSBP2, PLCXD1, CD1C, SLC25A1, CNN3, MS4A1, NQO1, PAK3, CD1A, FABP6, GAL, SNX4, APLP2, MKNK1, SPON2, C14orf132, CEMIP,
AK1, XCL1, RGS16, CD52, S100A2, CEBPA, SPINK5, HSPB7, CLXN, CD248, LRP1, NTRK2, MAP2K6, APOB, ASMTL, SNAP25, CFH, FAM3C, F12, MYOC, PERP, CENPX, PDGFRL, MUC5B, TMSB15A,
IRAG2, STMN2, HSPB6, GNG3, ARHGEF4, DPT, CTSK, UAP1, ADCY2, EFR3A, SERPIND1, PLA2G4A, IGFBP6, TESC, NEK2, FGG, CCL19, APBA2, ACACA, PCDH9, CBX6, UXT, SYNM, AKR7A2, COX16,
BPIFA1, EIF2AK2, SCGB1D2, MZB1, MAP3K5, ADH1B, PAFAH1B3, SRPX, SERPINB4, CRKL, PRELP, SDC1, SPIB, HMGCS2, INHBB, CDK2AP1, ATP2B2, OCA2, B4GALT3, CPS1, SORBS2, VPS72, SORD, SKP2

Gene set: EFNA4
ephrin-A4. This gene encodes a member of the ephrin (EPH) family. The ephrins and EPH-related receptors comprise the largest subfamily of receptor protein-tyrosine kinases and have been implicated in mediating developmental events, especially in the nervous system and in erythropoiesis. Based on their structures and sequence relationships, ephrins are divided into the ephrin-A (EFNA) class, which are anchored to the membrane by a glycosylphosphatidylinositol linkage, and the ephrin-B (EFNB) class, which are transmembrane proteins. This gene encodes an EFNA class ephrin. Three transcript variants that encode distinct proteins have been identified. [provided by RefSeq, Jul 2008] (NCBI Entrez Gene Database, 1945)
Link: https://ncbi.nlm.nih.gov/gene/1945
